Hydroxychloroquine Group Streptococcus Mononuclear GSE74235 1
Homo sapiens, Enrichr library RNAseq Automatic GEO Signatures Human

Study: GSE74235
Set type: genes differentially expressed between conditions of a GEO RNA-seq study

Up-regulated or higher (250):
TMEM255A, WNT5A, PDPN, PTPRF, FDPS, AF165138.7, ITGB8, ABTB2, CXCL2, IL12B, RP11-61L23.2, CA12, HCAR2, MTHFD1L, SOCS3, ANKRD33B, PMP22, CCL1, IL2, DLL1, EREG, HPD, CHAC1, MT1G, LTA,
TNIP1, NKD2, RAB23, EBI3, TNFRSF4, SVEP1, AK8, CCL3L3, LRRC32, EOGT, ICAM1, P2RX4, SGPP2, SSTR2, CCL7, IL6, GNA15, TNIP3, TBC1D15, ERG28, SQLE, LACC1, WTAP, SPRYD3, BAALC,
PFKFB3, WNK2, GPR137B, F3, FEN1, PLK3, CSF3, PSAT1, C1QTNF1, GPR132, NME1-NME2, OSGIN2, IL1B, BCL2L2, CCL20, LGMN, IL4I1, IL10, MAMLD1, RP11-705C15.2, BABAM2, LAPTM4B, TCEAL9, TMEM97, GCLM,
HMGN2P46, ITGB3, AC013444.1, CLDN14, ST7, IER3, DHCR7, SLC39A14, AC010980.2, LIF, PLVAP, FAM114A1, CXCL5, KLK4, CDK2, MEI1, TMEM273, DDR1, IL1A, FCRL4, KDSR, MMP14, RP11-465B22.3, PIM1, DLL4,
MAS1, CMTM8, IL2RA, AKR1C1, PHGDH, GADD45B, TFPI2, MCM6, BHLHE40, GPR161, FERMT2, MFSD2A, IL17F, ADCY3, CD80, ATF4, MSANTD3-TMEFF1, NBL1, LSS, PRR16, NFKB1, ETS2, TBC1D13, FOXP3, EBP,
PROCR, BCL3, RP11-153M7.3, SLC2A6, UAP1, RALA, MSANTD3, CCL2, BCL2L1, MRPS6, NINJ1, RSAD2, HMGCS1, VAT1L, LDLR, IDO1, TTC39A, IRF4, SNX9, CCND1, RDX, SH3PXD2B, CDKN2B, PNPLA1, MARCKS,
CMPK2, TNFSF9, PCSK6, MVK, MYEOV, ARB2BP, TRIM36, ZC3H12A, RPLP0P2, CYP1A1, UBTD2, CGN, FDFT1, ANKRD1, MT2A, NFKBIA, RIPK2, ACSL1, TNFAIP2, SERPINB2, ADAMDEC1, PALM2AKAP2, PPP1R15A, NEDD4L, EPOP,
HMSD, SIGLEC15, CCL4L2, SELENOS, B4GALNT1, RFTN1, TRIM16, CREM, IL15RA, LPAR4, ADORA2A, CXCL3, MB21D2, SLC2A3, GJA3, CD59, IL36G, TAF4B, SOD2, TNF, ARF4, ACSL5, TM4SF1, PACC1, CCL18,
SOCS1, CAV1, DDX39A, PRDM16, TNFRSF18, BTG3, BMAL2, SLC6A9, LHFPL6, KLK1, AKR1B1, CKB, CSF2, GNG12, SC5D, RRAGC, PPP1R16B, ADAMTS14, MMP2, EMILIN1, NANOS1, HCAR3, MSMO1, CCL4, GGH,
NOL3, THBS1, GJB2, ZNRF1, DYRK3, AKR1C2, MET, SMS, IDI1, CXCL8, TNIP2, MMP10, UPB1, CXCL1, CFB, DRAM1, RARRES1, DUSP2, FAM124A, SAMSN1, TLCD3A, CDH1, IL19, ADA, ARFGAP3

Down-regulated or lower (250):
RP11-248C1.3, AC000078.5, TGFBI, TRERF1, CCDC191, ADA2, RP5-1022E24.6, CSF1R, TMEM198B, ADAMTSL4, C21orf58, PRKG2, EVL, CD101, PCED1A, SLC35E2B, ZNF106, KIAA0513, UTRN, TAFA1, LRRK1, PAN2, CD180, TTC17, TTN,
SIGLEC22P, MNDA, TPCN1, LPCAT2, MGST2, FBXO41, RMDN2, NBPF14, CNTRL, EPPK1, RTTN, THEM4, CORO7-PAM16, PLB1, KCTD12, C11orf21, PPP1R12B, CDHR3, NAIP, ZBTB47, IGLV2-5, MBTD1, RP11-384K6.6, PTGS1, CABP4,
DUSP28, SLC25A45, SEMA6A, NDRG2, C5, DOK2, DCHS1, PTPRA, NCKAP1L, DOCK11, RP11-187C18.3, LTA4H, SNX30, NFAM1, FFAR4, KCNIP2, GPT, MAN2C1, ZNF860, GOLGA6L5P, RP4-673D20.3, FCGRT, RASSF4, PIEZO1, CLEC1A,
GAPDHS, TRAM2, MERTK, SLC35E2A, CLEC7A, SLITRK4, TLR4, CPED1, CAPN3, RPL6P27, GABRP, SLC27A1, ATG16L2, FIG4, BACE1, RCN3, MILR1, GAS7, GLIPR1, OXER1, GSE1, SPECC1, NEB, NPHP3-ACAD11, RP11-568K15.1,
CD1E, UCP2, RBM44, AC006486.9, PATL2, GS1-124K5.2, COL13A1, ANKRD26, ADCY7, CR1, FAM229B, AL365273.1, LYZ, ABCC2, SLC16A5, NLRP1, MEGF9, CYP2R1, GTF2IP20, RPL23AP42, TTC3P1, ABCG1, MUC21, PIWIL4, TSPAN32,
AHNAK, ZNF208, HK3, AF111168.1, CARD9, SUOX, ABAT, TTC13, M1AP, SCART1, C1orf162, MST1P2, H2AC20, MYO18A, CYP2T1P, SEL1L3, LST1, DPEP2, PLXDC1, CTD-3088G3.8, KCNE3, CAT, DUSP8P5, IGHV3-73, PLCG2,
ADCY4, PPM1J, ATP8B4, LDLRAD3, ENHO, NICN1, FHL1, RP11-392E22.9, ACCS, RP13-512J5.1, GRM2, DENND2B, FBXL22, PLCB2, ARHGEF40, H2AJ, RP11-175P13.3, PYGL, MACF1, TAGLN, DDX12P, PDPK2P, TMC6, PROM2, ACACB,
PHKA2, EPHB6, CLEC4F, EVI2B, EEPD1, SPAG8, RP11-98J23.1, SLC30A2, TMEM175, STAB1, ENTPD1, ATP2B4, MST1R, KLHL3, ZNF333, PHOSPHO1, FAM229A, GANC, LOXL3, AL078584.1, ALAD, SIDT2, TASL, ANKRD31, FAM209A,
TRAK1, DOCK5, CCDC13, MAPK8IP3, FGD4, CD33, GTF2IP7, SLC8A1, AC093162.5, BAZ2B, HSFX1, MIS18BP1, SLC66A3, VGLL4, SLC29A1, UBXN11, MDS2, PLBD1, ANO8, SPN, ANGEL1, PECAM1, MYO15B, ABCC5, ACAD10,
HSPG2, IFNGR1, ISL2, GMPR, LRP1, RP11-12J10.3, FGL2, CCDC57, ABCA2, SUZ12P1, PTGR3, IQSEC1, ZMAT1, MYOM1, ARHGAP6, GAB3, SLC9A7P1, PPM1M, ADAM23, ADAM28, KCNJ15, TMEM116, SMARCA2, ZNF665, IL1R2
